Roxithromycin-312 mg/kg in CMC-Rat-Kidney-1d
Rattus norvegicus, Enrichr library DrugMatrix

Set type: genes differentially expressed in rat or human cells and tissues after a compound
Resource: https://ntp.niehs.nih.gov/drugmatrix/

Up-regulated or higher (285):
Pecr, Hpn, Rab11a, Col4a5, Mmp2, Slc17a5, Grhpr, Pyroxd2, Txnip, Kcna2, Banf1, Tmem50a, Ap2m1, Fst, Rhoc, Eef1b2, Cpne3, Pxmp4, Emc3, Id3, Inhbe, Calm3, Slc4a4, Mrfap1, Hspa8,
Enpep, Manba, Slc2a5, Gsta3, Glod5, Hdac1, Cnn3, Odc1, Spns1, Ppp2r1b, Supt16h, RT1-Da, Gsta2, Cdh1, Lypla2, Cd99l2, Atp1b1, Ltbp4, Dus1l, Slc25a30, Shisa5, C1qbp, Abcc1, Thnsl2, Nherf1,
Fth1, Use1, Plcg1, Ddx6, Rpsa, Atp5f1a, Glul, Nme2, Fmo1, Ndufaf8, Sumo3, Bri3, Atp6ap2, Pbld1, Tst, Haao, Rps3a, L1cam, Ndufb8, Sdhb, Pcsk7, Fbp1, Cth, Cpt1a, Rps8,
Minpp1, Cisd3, Med25, Dpp7, Tmem50b, Prpsap2, Grn, Dsp, Lgals3bp, Agpat1, Hnrnpk, Plat, C13h1orf115, Rnls, Anpep, Slc22a2, Sptbn1, Chd4, Slco1a8, Isg20l1, Cbx6, Slc22a18, Copg1, Mpdz, Coa5,
Hmga2, Ypel3, Atp6v1c2, Stat3, Id2, Hipk1, Galnt2, Fbln5, Nedd4, Nlgn2, Thada, Snx3, Msl2, Lamtor1, Gclc, Pts, Igsf11, Chd3, RGD1564906, Col18a1, Acaa2, Wfdc2, Rab11fip5, LOC120102456, Slc7a7,
Gucy1b2, Pck1, LOC302085, Hao2, Fat1, Cxcl10, Agxt2, Hspb6, Tmlhe, Oplah, Jup, Podxl, Scn4a, Foxa3, HIST1H4B, Aldh6a1, Cnpy3, Khk, Cxcl12, Rps11, Rere, Ube2j2, Eps8, Med1, Cndp1,
Slc27a2, Fcgrt, Ppfia4, Ednrb, RGD1561181, Ftcd, Cyb5a, Ciapin1, Rap1gap, Clcnka, P4hb, Btbd2, Xylb, Nr1h4, Smad5, Atp1b3, Umod, Btf3, G0s2, Popdc2, Tmt1a, Tpcn1, Ggh, Mgll, Maf1,
Irf7, Psmd11, Gga3, Gipc2, Wbp2, Clp1, Tceal9, Agrn, Tpt1, Slc6a18, Sert1, Itm2c, Spon1, Acad8, Stt3b, Septin4, Rps17, Prss8, Cisd1, Cxxc5, Slc25a4, Kti12, Zbtb7a, Csde1, Tns1,
Egln1, Lrpap1, Mrps25, Pttg1ip, Rraga, Ndufa3, Clcn1, Adprs, Gnb1, Vps25, Mtmr11, Coprs, Chst10, Acadvl, Tmem252, S100a4, Hacl1, Ldhb, Kifc1, Pcbp1, Mag, Tacr1, Lamp1, Acly, Hadh,
Smagp, Srsf5, Hk1, Inmt, Gatm, Hrg, Prdx2, Mogs, Isyna1, Cryz, Cdc42, Apoe, Nrbp2, Plpp3, Dst, Tln1, Src, Bach1, Ctsl, Epcam, Hand1, Sf3b2, Abhd14b, Adora3, Acp2,
Cx3cl1, Maf, Upb1, Rnpep, Prelid1, Ankrd46, Baat, Atp6v0e2, Rpl39, Rbbp7, Nptxr, Brd2, Rai14, Glmp, Ctdsp1, Psmd2, Sec31a, Gstt3, Usp3, Mtarc2, Palm2akap2, Cp, Papss1, Tspan3, Nipsnap1,
Sft2d2, Tmem134, Cd47, Slc22a12, Ahdc1, Sat2, Kgd4, Sult1c2a, Klc4, Gstp1

Down-regulated or lower (315):
Atp6v1a, Uqcrc2, Spp2, Chpt1, Pon2, Acadl, Eif2s2, Cd74, Degs1, Ybx3, Tmem80, Grpel1, Mtch2, Dstn, Lyz2, Sparc, Rab29, Tm9sf2, Pdcd2, Pmpca, Anxa1, Ephx2, Rpl10a, L3hypdh, Pabir1,
Irf2bpl, Nfe2l2, Acox1, Defb1, Kdelr1, Arl8b, Slc4a2, Plac8, Ppp1r18, Lrp2, Actr10, Rps20, Slc44a4, Ndufv2, Mrpl41, Tpp1, Mgat3, Cacybp, Gdi2, Rbm39, Cycs, Sub1, Prdx1, Pcca, Cyb5b,
Txndc15, Tnfsf12, Retsat, Auh, Anp32a, Herpud1, Scp2, Micos10, Plekhb2, Isoc2b, B3GNT1, Tmem14c, Nedd4l, Stx7, Lhpp, Tceal8, Ezr, Akr1a1, Aldh3a2, Zfp354a, Ei24, Arf4, Calm2, Mrps7, Clns1a,
Vps29, Hprt1, Atp5f1d, Plau, Ldhal1, Rnasek, Rnf19a, Acss2, Adi1, Idh3a, Slc3a1, Ca2, Arl6ip5, Csrp1, Plcb1, Lactb2, Atp5pb, Sdcbp, Pawr, Cela1, Krt7, Cyp2e1, Ccni, Dgkg, Pdcd6ip,
Snx2, Slc7a12, Dohh, Tff3, Col4a1, Ren, Ugdh, Ndrg1, Cxcl16, Selenop, Sod2, Msmo1, Fos, Abhd17c, Dnaja2, Cdc50a, Pfdn1, Rrp7a, Plpbp, Diaph1, Tln2, Nap1l4, Acadm, Gclm, Slc6a8,
Nat8f3, Uap1l1, Rab17, Prph, Slc37a4, Rin2, Dynll2, Eps8l2, Cept1, Znrf1, Spp1, Cib1, Eif5, Rtcb, Stmn1, Rida, Atp6v1f, Vim, Pfdn5, Rpl23, Psma1, Psat1, Tprkb, Glyr1, Esd,
Stmp1, Folr1, Mpst, Eci3, Park7, Tmbim6, Fmo3, Atp5po, Pgk1, Tmem183a, Akr7a3, Mcee, Cltc, Hspe1, Rbp1, Galnt11, Cpd, Klc1, Ibsp, Ranbp1, Cpeb4, Pdia3, Rpl29, Fhl1, Mfn2,
Cltrn, Ikzf5, Csad, Plod2, Ran, Depp1, Eif4e2, Ndufb11, Mef2a, Swi5, Tmem248, Rhoa, Mdh2, Bpgm, Comt, Vdac2, Sccpdh, Bkgd, Asrgl1, Gc, Uba2, Snrpb, Ptpa, Pccb, Echs1,
Tfrc, Pitpnb, Ehhadh, Osgin1, Cd48, Apcs, Mapk8ip1, Igfbp5, Cmpk1, Zfp36l1, Hspa4, Canx, Wls, Aadat, Vdac3, Fahd2a, Nt5e, Ammecr1l, Msrb1, Phb2, Raly, Cotl1, Atp5mc1, Faap24, Psma4,
Atp5f1c, Rab5if, Gtf2b, LOC685548, Terf2, Cd63, Tagln2, Mif, Ctsh, Psph, Per1, Immt, Echdc1, Chchd3, Calml4, Tubb4b, Mrps11, Gbe1, Pgam1, C1qc, Rnaset2, Selenof, Sult1a1, Rpl32, Cmbl,
Furin, Sephs2, Ak3, Clta, Snx5, Ctla2a, Nr0b2, Pacc1, Txn1, LOC690109, Psma5, Slc48a1, Uqcrh, Snx6, Fads1, Mrps9, Ndufa5, Rpl6, Kmt5a, Nnt, Lamtor2, S100a16, Pgrmc1, Dync1li2, Hsbp1,
Ccn2, Srrm2, Prodh2, Ahcy, Trir, Btbd1, Echdc2, Sephs1, G6pc1, Zfand6, Ninj1, Cs, Nudt4, Mrps16, Ak2, Tsc22d3, Tagln, Rpl10, Ndufb5, Alas2, Cops2, Ces1e, Ugp2, Mrps23, Scamp1,
Mpc1, Ndufb10, Calb1, Decr1, Psmd6, Prxl2b, Ephx1, Fn3k, Ncbp1, Acads, Lage3, Snw1, Cox7b, Hoga1, Ak4
